# NTRK1.NTRK2 CPC003 HA1E 6H:BRD-K53737926-003-14-6:10

Organism: Homo sapiens
Source: KEA3, L1000FWD kinase drug targets library
Content: genes that change under drugs that target the kinase (L1000)

Genes (440):
ABCB6, ACBD3, ACTA2, ACTG2, ADA2, ADAM12, ADM, AGPAT5, AGT, AKAP13, AKR1A1, AKR1B10, ALDH3A1, ALDH3A2, ALOX5, ALOX5AP, AMIGO2, ANGPT1, ANKRD10, ANO1, ANXA1, ANXA3, ANXA5, AP1S1, AQP1,
ARL6IP5, ARMCX1, ASCL1, ASPN, ATRX, ATXN1, AVIL, B3GNT2, BAD, BANK1, BASP1, BEX1, BMP7, BTG3, BZW2, C3AR1, C5AR1, C7, CA1, CAB39, CALB2, CALCA, CASP7, CCL19, CCL8,
CCND1, CCND2, CCR7, CCT2, CD19, CD34, CD36, CD4, CD40, CD58, CD74, CD93, CDC25B, CDC50B, CDK5RAP3, CEACAM6, CFB, CFD, CFDP1, CGA, CHP1, CIB1, CLC, CLDN10, CLDN3,
CLU, COASY, COCH, COL11A1, COL15A1, COL1A2, COL4A3, COL6A3, COLEC12, COXFA4L2, CP, CPA3, CREB1, CRIP1, CRIP2, CSF1R, CX3CR1, CXCL1, CXCL11, CXCL13, CXCL14, CXCL2, CXCL5, CXCL8, CXCL9,
CXCR4, CYP1A1, CYP1B1, CYP26B1, CYP27B1, CYP3A5, CYP51A1, DACH1, DAPK1, DCT, DDX21, DLK1, DLX2, DNAJA3, DNASE1L3, DPYSL2, DUOX2, EFEMP1, EFHD1, EFHD2, EGF, EIF5B, EMP1, EMX2, ENDOD1,
ENO1, ENO2, ENPP2, EPHB6, ETFB, EVI2A, EVI2B, F12, F13A1, FABP5, FABP6, FAM117A, FBXL12, FCGR2A, FCGR2C, FCGR3B, FERMT2, FGFR3, FHL1, FKBP1A, FKBP1B, FLI1, FLRT2, FLT1, FOLR1,
FRS2, FYB1, GADD45B, GASK1B, GATM, GBP2, GDF15, GNE, GPAA1, GPR137B, GPRC5A, GRAMD2B, GRB14, GREB1, GSR, HCLS1, HEG1, HERPUD1, HES1, HLA-DPA1, HLA-DPB1, HLA-DQA1, HLA-DRA, HLA-DRB1, HLA-E,
HMGA1, HMGCS1, HSP90B1, HYMAI, IDO1, IDS, IFI16, IFI44, IFI44L, IGFBP1, IGFBP2, IGFBP3, IGFBP5, IGFBP6, IGL, IL17RB, IL18, IL1RN, INSIG1, IQGAP1, IRF8, ITGAM, ITM2C, ITPKB, IVNS1ABP,
JAM3, JCHAIN, KDELR3, KLK5, KLK6, KRT13, KRT15, KRT17, KRT7, L1CAM, LAPTM5, LCK, LCN2, LCP1, LDB2, LDLR, LEF1, LGALS3BP, LGALS4, LIMK2, LOX, LPAR2, LRRN3, LY6E, LYST,
LYZ, MAF, MAGED1, MAN1C1, MAPKAPK5, MBNL2, MBOAT7, MCAM, MDK, MEIS2, MET, MFAP2, MFAP5, MICAL2, MID1, MLPH, MMD, MME, MMP12, MMP3, MMP9, MOK, MORC4, MSLN, MSMB,
MSMO1, MSRA, MT1E, MT1F, MT1G, MT1H, MT1HL1, MT1M, MT1X, MT2A, MUC1, MUC5B, MYBL1, MYCBP, MYCN, MYH11, MYL4, NAP1L3, NARF, NAT1, NAV2, NCF4, NDFIP1, NEAT1, NELL2,
NEU1, NFKBIA, NGRN, NKG7, NMU, NPR3, NPY1R, NR4A2, NRGN, NT5DC2, NTRK2, NUDT11, NUPR1, NXN, OAT, ORMDL2, P2RY14, PAMR1, PAPSS1, PCDH7, PCDH9, PDHX, PDLIM2, PDZK1IP1, PECAM1,
PGD, PGK1, PHF10, PIK3CB, PIP, PIR, PITX1, PJA1, PKM, PLPP2, PLPP3, PLTP, PMP22, PNMA2, PODXL, PPBP, PRKAR1A, PRKAR2B, PRKCA, PRMT1, PROM1, PRSS2, PRUNE2, PSMB8, PTGER3,
PTK7, PTN, PTPN13, PTPRN2, PTX3, PYROXD1, QKI, RAB2A, RABGAP1L, RAD51C, RCAN2, RCBTB2, RGS16, RGS5, RNASE1, RNASE4, RNASET2, RNF128, RNF187, RNF19B, RRAGD, RTL8C, RTN3, S100A11, S100A2,
SCD, SCNN1A, SDCBP, SELL, SEMA3C, SERINC5, SERPINA1, SERPING1, SH3GLB2, SLC19A2, SLC20A1, SLC26A3, SLC27A2, SLC2A3, SLC7A7, SLPI, SMAD3, SMTN, SOCS2, SORBS1, SORBS3, SOX11, SP110, SPAG16, SPAG4,
SPARC, SPINK1, SPRR3, SQLE, SRGN, ST3GAL6, STAB1, STC1, STK17A, STK38L, STS, TBC1D9B, TBPL1, TCF4, TCF7L1, TCN1, TERF1, TES, TFAP2A, TFF1, TFF3, THBS4, TIAM1, TIMP1, TLK2,
TM4SF1, TMBIM1, TMC5, TMEFF1, TMEM164, TMEM97, TNFAIP6, TNFRSF21, TNIK, TNNT1, TPK1, TPPP3, TPSAB1, TPSB2, TRAC, TRBC1, TRIB2, TRIO, TSEN2, TSFM, TSPAN13, TSPAN31, TSPAN7, TSPYL5, TST,
TTC3, TUBA4A, TUBB, TULP4, TXNDC9, UGCG, UTP18, VAMP5, VNN1, VNN2, WNT5A, YWHAZ, ZEB2, ZFP36L1, ZNF652
